Gene list: TMPH
Species: Homo sapiens
Database: Enrichr library LINCS L1000 Chem Pert Consensus Sigs
Set type: genes differentially expressed after treatment with a drug or compound
Resource: https://maayanlab.cloud/sigcom-lincs/#/Download

Up-regulated or higher (247):
DLK1, PPP1R14B, GNAS, GDI2, NDC80, TACSTD2, CPVL, EIF4A2, PPA1, CLCN4, METTL5, PRKD3, ANGPTL2, LDLRAD4, CCNE1, PARP2, SAMD4A, YME1L1, CX3CR1, ZNF395, NUDCD3, KRT6A, GALNT3, GALNT6, TOX3,
CENPB, MYL9, ZNF22, GPNMB, CXCL14, RHOBTB3, CDH11, PCNA, CLCA2, RRM2, SERHL2, APBB2, IMPA2, COL7A1, PIGP, MXRA7, PAEP, ZFP36L1, FEN1, CBR3, POSTN, TUG1, EVI2A, UCHL3, SORL1,
POLG2, DLGAP4, APOBEC3A, DKK1, DIPK1A, LRIG1, KIF5B, ESF1, DNAJB1, S100A2, GSTM3, RGS3, PEA15, GPM6A, CBX1, ADAMTS5, ADO, KRT5, LYPLA1, LGALS3, NUP62, CIAO3, SCG5, PDGFC, ZBED5,
CALML3, CP, RACGAP1, DNAJC9, SUMO3, PLXNA1, NKX3-1, DLD, PKP4, PGF, SYT11, FERMT1, ZNF83, PKP1, SLC2A10, SIX1, CSE1L, NREP, S100A9, ZIC1, DEK, RNF167, SCGB2A2, RCN2, SMTN,
CYTL1, HIVEP2, DPM1, MYO7A, ACYP1, PI3, SPOCK1, ANXA3, KRT14, MARCKS, EFNB2, TRPS1, B4GALT5, SPIN1, AUTS2, FOXG1, SIX2, C2CD5, PFN2, CLDN10, RFC4, SMAD3, INTS8, ARMCX2, PLEKHB1,
CPB1, ERLIN1, TCTA, UCP2, GFAP, EIF1AX, CXCL1, SHROOM2, KRT16, SKP2, GNA15, TRAF5, ADAM8, TTC3, MRPS16, IDI1, SLC24A3, SPRR1B, PIP, CASP3, SACS, ZBTB38, IMPDH2, MAPK6, NCAM1,
FSD1, PLOD2, RSF1, PTHLH, HAT1, SH3YL1, AURKA, TPM4, PSRC1, VRK1, UBE2C, RNASEH2A, SGCE, FEZ1, VCAM1, ARMCX6, RPL39L, WDR82, IVNS1ABP, KRT17, RIN2, LCN2, MAF, ARMCX3, CHEK2,
KCTD14, HAUS3, EFHD1, CKAP2, C1QA, RDX, SLC2A1, QPRT, CPE, NFATC3, TUFT1, CDCA4, GPSM2, HSPA8, PMS1, THAP12, DCX, ALDH3B2, PRDX2, ODC1, PCP4, POGLUT2, PPM1H, GLT8D1, S100A8,
ENDOD1, LOXL2, ARL6IP5, SOX9, PPP4R1, TUBA4A, WT1, SFN, PGAM1, BMI1, HNMT, IGSF3, FADD, ADRB2, TRIM29, TNFRSF10B, SPDL1, CRISP3, IFIT1, KCTD12, DUSP7, CD14, MMP7, VPS72, PLK1,
SMARCA2, WDR3, ZW10, CAMKK2, ENC1, PIK3R1, LIMA1, CDKN1B, PAK1, APMAP, NDRG3, NKX2-2, DIMT1, PROM1, POLE2, PDP1, TIMM9, PIMREG, IDH2, NRIP1, MYBL1, DAB2

Down-regulated or lower (245):
AKAP12, SLC4A4, PLAC8, ADIRF, AQP1, STOM, MT1F, HLA-DQA1, ATF3, SLC39A8, SFTPD, ZNF394, HMGN5, NR5A2, HPGD, SLC16A1, HSPB8, SERPINA3, MT1H, P4HB, ACOT7, IER3IP1, NBL1, UGP2, AKR1B10,
AEBP1, PHACTR4, ABCA8, PCSK5, ZNF589, FBLN1, NR4A2, CCDC28A, SFTPA2, RAB4A, NPY1R, SLC38A2, PIR, PGD, PELI2, AOC3, PRDX6, CLU, CHP1, FADS1, FOS, HOMER2, CHGB, HERPUD1, FOXF1,
SERPINB1, MT1X, MT1M, DHRS9, TXN, POR, CTSZ, MDFIC, ADGRG6, HPSE, ABCG2, AFF1, LXN, ITGBL1, SCGB1A1, UCHL1, CLCA4, PRKAR2B, DHCR24, ADA2, BTG2, CHRDL1, MOCOS, PLA2G2A, CD38,
DDX3Y, SLC16A5, ACOT13, GPRC5A, SPTBN1, MDK, GPATCH8, CDC42EP4, SLC7A7, IKZF1, CPM, SPINK1, SFRP1, NHERF1, ADH1B, CHAC1, SORD, SLCO2A1, CPA3, DSE, SRC, LMCD1, GOLT1B, ZDHHC11, WDR7,
ASNS, TPM2, KDM5D, INHBA, GCNT3, CD52, GAL, CYBA, FZD5, CDKN1A, NEBL, PON3, TFPI2, TXNL1, HSPG2, LAP3, JPT1, JAM3, FDXR, IL7R, RTN1, CXCL9, CDH19, ETS2, EAF2,
SEL1L3, NAP1L2, ANXA1, GSTA1, MFSD1, CNOT4, AADAC, BEX1, SERPINF1, CCL19, SPRED2, POU2AF1, SCNN1A, NR4A1, SERPINE2, MS4A1, ALDH3A1, CFD, WNK1, SLAMF7, ABHD4, SCG2, COL5A2, C7, SLC7A11,
DUSP1, SFRP4, CYP4B1, ATP5PD, ISG20, HSD17B12, NUP85, SVEP1, ALDH1A1, ANG, SLC1A1, APOC1, FABP5, ALDH5A1, CD55, TBC1D8, NTS, LTBP1, VTN, TCEAL2, MT1G, DCXR, GDE1, JCHAIN, LAMP3,
MXI1, SYBU, EIF1AY, KRT18, PRSS16, HSD11B1, IARS2, NDNF, SLC3A2, CYB5A, DPY19L1, ASS1, IRF8, CRIP1, CLIC5, CXCL5, OLR1, MALL, ZNF586, DHRS3, CKB, ATP2B1, LSR, ITM2C, RHOF,
ZNF264, TM4SF4, CDH1, KRT8, SLC27A2, TGM2, ME2, GBE1, GPX1, ATP6V1D, SFTPC, ID4, AMFR, EIF5A, APOA1, ALDOB, INSIG1, RNPEP, CST1, SLC30A1, OPN3, TNFRSF17, PIM2, DCN, TFPI,
SERPINB9, PCK2, ZFPM2, EDEM1, CSGALNACT1, INSR, VWA5A, TEK, SLC19A2, GADD45B, KDSR, RCN1, MT1E, CTH, CTSE, IGFBP2, MAFG, ALDH2, SSR3, MZB1
